Gene list: CPC008 MCF7 6H-ncgc00167107-01-10.0
Species: Homo sapiens
Database: Enrichr library LINCS L1000 Chem Pert
Set type: genes differentially expressed after treatment with a drug or compound
Resource: https://clue.io/

Up-regulated or higher (38):
ARHGEF3, MIF, ESR1, FERMT2, RAB11B, EPHA3, JPT2, LYRM1, NR3C2, CD40, NR3C1, GNA15, ITGA8, HAVCR1, SLC25A46, CARMIL1, KIAA0753, ITGA4, AOX1, ASPN, HLF, CD47, GREM2, TGFB2, CYP2J2,
FGF8, ZNF768, CRY2, ADAM10, CAPN10, FZD9, ALMS1, DECR2, ANGEL2, ADSL, CTSZ, ARL2BP, DPT

Down-regulated or lower (26):
PRB1, RAB11FIP2, PPIC, OPLAH, COL4A1, GORASP2, CIB2, CCDC81, MTHFD2, CPNE6, WDR26, CCKBR, NRF1, WASHC3, SERPINA6, MAU2, STAMBP, CDC45, BABAM2, IL6ST, BBS7, ATF4, WDR83OS, PAGR1, TPI1,
THAP12
